Organism: Homo sapiens
Source: Enrichr library LINCS L1000 Chem Pert
Set type: genes differentially expressed after treatment with a drug or compound
Resource: https://clue.io/

Up-regulated or higher (72):
ABCB6, ALDH1A3, ALDOB, ALG12, ALPG, AMPH, AP3S2, APBA1, APEH, APOC4, APRT, ARL6IP4, ASAP3, ASCC3, ASGR2, ATF4, ATP6V1E1, BCAM, BIRC2, BNIP3, BRCA2, BUB1, CA3, CBFA2T2, CCNF,
CDV3, CHRDL1, CHRNG, CIZ1, CLASP2, CLPX, CLTA, CNMD, CR2, CTBP2, CYP2A7, CYP3A43, DERA, DIMT1, DSG2, EGFR, ELP4, EPOR, ESYT1, ETAA1, FOXM1, FRS2, GNB5, GTF2H3, HACD3,
HCG4B, HERC6, IFT81, ITGB5, KIF2C, LINC00574, MAPKBP1, MEST, NAXD, NCK2, NOTCH1, NQO2, NR3C1, NR3C2, PGM1, PIK3R3, PRKAR1A, PRP4K, PTGES, PTK2B, STK10, ZNF862

Down-regulated or lower (52):
- BEX4 (brain expressed X-linked 4)
- TRIB3 (tribbles pseudokinase 3)
- BTC (betacellulin)
- PRKCI (protein kinase C iota)
- ZWILCH (zwilch kinetochore protein)
- CNOT6 (CCR4-NOT transcription complex subunit 6)
- MYO1F (myosin IF)
- ATG9A (autophagy related 9A)
- ASRGL1 (asparaginase and isoaspartyl peptidase 1)
- ARID4B (AT-rich interaction domain 4B)
- KCND2 (potassium voltage-gated channel subfamily D member 2)
- ETF1 (eukaryotic translation termination factor 1)
- CLDN7 (claudin 7)
- CCHCR1 (coiled-coil alpha-helical rod protein 1)
- CASKIN2 (CASK interacting protein 2)
- ASF1A (anti-silencing function 1A histone chaperone)
- SCP2 (sterol carrier protein 2)
- ANGPT2 (angiopoietin 2)
- IL27RA (interleukin 27 receptor subunit alpha)
- CCDC106 (coiled-coil domain containing 106)
- NRG1 (neuregulin 1)
- PDIA6 (protein disulfide isomerase family A member 6)
- HDC (histidine decarboxylase)
- DDX28 (DEAD-box helicase 28)
- CALU (calumenin)
- ANAPC5 (anaphase promoting complex subunit 5)
- DNPH1 (2'-deoxynucleoside 5'-phosphate N-hydrolase 1)
- CD86 (CD86 molecule)
- CACNA1I (calcium voltage-gated channel subunit alpha1 I)
- CLN3 (CLN3 lysosomal/endosomal transmembrane protein, battenin)
- CALY (calcyon neuron specific vesicular protein)
- GABBR2 (gamma-aminobutyric acid type B receptor subunit 2)
- IGFBP1 (insulin like growth factor binding protein 1)
- CREB3L1 (cAMP responsive element binding protein 3 like 1)
- CORO1A (coronin 1A)
- CDC14B (cell division cycle 14B)
- AURKA (aurora kinase A)
- DKFZP434A062 (uncharacterized LOC26102)
- OGG1 (8-oxoguanine DNA glycosylase)
- TNFRSF25 (TNF receptor superfamily member 25)
- APBB2 (amyloid beta precursor protein binding family B member 2)
- CAPZA2 (capping actin protein of muscle Z-line subunit alpha 2)
- TICAM1 (TIR domain containing adaptor molecule 1)
- ENPP1 (ectonucleotide pyrophosphatase/phosphodiesterase 1)
- KBTBD2 (kelch repeat and BTB domain containing 2)
- CD81 (CD81 molecule)
- ATP5PO (ATP synthase peripheral stalk subunit OSCP)
- KNOP1 (lysine rich nucleolar protein 1)
- ACTN4 (actinin alpha 4)
- PIN1 (peptidylprolyl cis/trans isomerase, NIMA-interacting 1)
- DSN1 (DSN1 component of MIS12 kinetochore complex)
- CACTIN (cactin, spliceosome C complex subunit)

Gene set: CPC006 NCIH2073 6H-mk-2206-10.0
